Gene set: HINT1
Organism: Homo sapiens
Source: Harmonizome dataset CM4AI KOLF21J CRISPRi Gene Perturbation Atlas
Set type: gene perturbation
Association: gene-gene perturbation associations by differential expression of gene A following perturbation of gene B
Measurement: gene expression by RNA-seq
histidine triad nucleotide binding protein 1. The protein encoded by this gene can hydrolyze substrates such as AMP-morpholidate, AMP-N-alanine methyl ester, AMP-alpha-acetyl lysine methyl ester, and AMP-NH2. The encoded protein interacts with these substrates via a histidine triad motif, which is part of the loop that binds to the substrate. This gene has been found to be a tumor suppressing gene. Several transcript variants, but only one of them protein-coding, have been found for this gene. [provided by RefSeq, Dec 2012] (NCBI Entrez Gene Database, 3094)

Increased expression (227):
GPAT2, CARD18, MCHR1, F5, FADS6, C1QL3, PNLIPRP2, RHCG, PDZD9, SLC46A2, CMPK2, ASAH2, CLEC12A, ADAM2, NR1I3, C20orf204, PDE7B, GCKR, TMEM100, OXT, PRICKLE4, RBM12, PCDHA8, PCDHA3, DMP1,
CD93, P2RY2, ATP13A3, ENPP6, FPR2, RHOXF2B, TMPRSS11F, HBA2, SLC22A11, CHRNG, ZSCAN5B, DDN, RRAD, FCGR1A, LGI1, HBA1, PTH2, OPRL1, TRPV5, OSGIN1, TM4SF1, FOXA2, GPR52, NPPC, XCL1,
CYP2E1, ADIPOQ, ZFP57, FOXA1, CD69, FAM90A11, CCN5, NECTIN4, SEPTIN14, SULT1B1, ALDOB, GBP1, MCHR2, ROPN1L, LOC124901449, WDR97, VXN, SOFU1, FAM90A12, SPATA31F1, SPATA31H1, SSU72L3, LINC02268, H2BC12L, STPG3,
MEIOSIN, H1-8, CD300LF, PKD2L1, C20orf202, TLR8, TLR6, S1PR4, CATSPER3, OR51B5, OR7C1, PTGDR2, IRF8, IRF5, PRRT4, PCBP3, PRR18, TMPRSS3, OR1C1, TSPAN8, SPATA22, KL, TINAG, LTB, CSN2,
CELA2A, CLDN2, TPSG1, GP2, MAEL, COMP, ANKRD20A1, FUT6, C8orf89, FBXO47, HLA-DQA1, LRRC74A, CLCA2, GRAPL, CLCNKA, MAPT, IFITM10, VWA3A, MORC1, CTAGE9, SYNE3, LCN9, TIGD3, SLC52A1, POU2AF1,
CGB2, SNAPC1, GAL3ST2, TFAP2A, TAT, ZNF366, APOD, CABP7, BSPH1, FGA, THEMIS, PRH2, NT5C1A, SOSTDC1, TSHZ1, HMGB4, HBZ, PLA2G2E, KCNA7, CNR2, SMPD1, ART1, PRR29, PMCH, DNAH2,
CPA1, GCSAML, PRG2, RASL11A, MAGED4B, DSPP, NRSN1, FGF9, INPP1, GSAP, SCN10A, EBI3, KRTAP5-11, ZGLP1, LRRC26, ACAD10, SSUH2, HERPUD1, TENT5A, SHE, ZNF578, CDIPT, SEC24A, STX2, SRA1,
CXCL2, GFPT2, MMACHC, CSTL1, CTPS2, ZNF668, NCOA1, RRAGC, FMR1, PCTP, UGCG, GAL, SMURF2, UBE2Q1, LRRC61, SYNGR4, AAK1, ZNF568, LTO1, AGBL2, DYDC2, AUP1, TRIM36, SDK1, LAMA1,
ZNF791, TRIM33, ZNF160, BLVRB, LYAR, SSB, LRFN2, AP5M1, CRTC2, SMIM12, BMAL2, SLC35E1, CAPN1, PRKCSH, CRNKL1, SCAND1, CALM3, CDPF1, CNRIP1, SEPTIN2, STOM, SAP30BP, TPRKB, CUL4B, ACTN2,
NUP37, MRPS7

Decreased expression (113):
- CBX4 (chromobox 4)
- ITLN2 (intelectin 2)
- HINT1 (histidine triad nucleotide binding protein 1)
- SMCO2 (single-pass membrane protein with coiled-coil domains 2)
- TFEB (transcription factor EB)
- ANGPTL7 (angiopoietin like 7)
- SLC24A4 (solute carrier family 24 member 4)
- ARL9 (ARF like GTPase 9)
- GPRC6A (G protein-coupled receptor class C group 6 member A)
- MC1R (melanocortin 1 receptor)
- SUSD1 (sushi domain containing 1)
- MAGEH1 (MAGE family member H1)
- CARD9 (caspase recruitment domain family member 9)
- RPL3L (ribosomal protein L3 like)
- ACLY (ATP citrate lyase)
- CYBB (cytochrome b-245 beta chain)
- ACRBP (acrosin binding protein)
- DDX4 (DEAD-box helicase 4)
- ACTR3C (actin related protein 3C)
- NPIPA7 (nuclear pore complex interacting protein family member A7)
- TAS2R19 (taste 2 receptor member 19)
- ADAD2 (adenosine deaminase domain containing 2)
- GDNF (glial cell derived neurotrophic factor)
- EPPIN (epididymal peptidase inhibitor)
- CABP4 (calcium binding protein 4)
- SPINK1 (serine peptidase inhibitor Kazal type 1)
- RASL10A (RAS like family 10 member A)
- TMEM176A (transmembrane protein 176A)
- IBA57 (iron-sulfur cluster assembly factor IBA57)
- CSGALNACT1 (chondroitin sulfate N-acetylgalactosaminyltransferase 1)
- GNA15 (G protein subunit alpha 15)
- SIM1 (SIM bHLH transcription factor 1)
- TEX19 (testis expressed 19)
- CNGB3 (cyclic nucleotide gated channel subunit beta 3)
- CATIP (ciliogenesis associated TTC17 interacting protein)
- TG (thyroglobulin)
- SDS (serine dehydratase)
- TRPC7 (transient receptor potential cation channel subfamily C member 7)
- PLPP4 (phospholipid phosphatase 4)
- ARHGAP15 (Rho GTPase activating protein 15)
- ZNG1F (Zn regulated GTPase metalloprotein activator 1F)
- CALHM3 (calcium homeostasis modulator 3)
- TTLL10 (tubulin tyrosine ligase like 10)
- TMEM236 (transmembrane protein 236)
- LOC390937
- JSRP1 (junctional sarcoplasmic reticulum protein 1)
- ATP6V1B2 (ATPase H+ transporting V1 subunit B2)
- ZNF784 (zinc finger protein 784)
- SNX13 (sorting nexin 13)
- ZDHHC12 (zDHHC palmitoyltransferase 12)
- HCCS (holocytochrome c synthase)
- SLITRK3 (SLIT and NTRK like family member 3)
- RAB43 (RAB43, member RAS oncogene family)
- KLHL42 (kelch like family member 42)
- GEN1 (GEN1 structure-specific endonuclease)
- GLDC (glycine decarboxylase)
- COL4A2 (collagen type IV alpha 2 chain)
- LRRC39 (leucine rich repeat containing 39)
- KCTD16 (potassium channel tetramerization domain containing 16)
- PRDM4 (PR/SET domain 4)
- SEC31B (SEC31 homolog B, COPII component)
- UFM1 (ubiquitin fold modifier 1)
- PDLIM7 (PDZ and LIM domain 7)
- LECT2 (leukocyte cell derived chemotaxin 2)
- C17orf114 (chromosome 17 open reading frame 114)
- THOC3 (THO complex subunit 3)
- KIT (KIT proto-oncogene, receptor tyrosine kinase)
- ZNF256 (zinc finger protein 256)
- TST (thiosulfate sulfurtransferase)
- ITSN1 (intersectin 1)
- GNL3 (G protein nucleolar 3)
- ARMCX2 (armadillo repeat containing X-linked 2)
- SOX6 (SRY-box transcription factor 6)
- NDUFAF8 (NADH:ubiquinone oxidoreductase complex assembly factor 8)
- SELENOT (selenoprotein T)
- ALG3 (ALG3 alpha-1,3- mannosyltransferase)
- VENTX (VENT homeobox)
- IGFBP7 (insulin like growth factor binding protein 7)
- MID2 (midline 2)
- GON4L (gon-4 like)
- DHRS3 (dehydrogenase/reductase 3)
- WBP11 (WW domain binding protein 11)
- MIER2 (MIER family member 2)
- ZNF761 (zinc finger protein 761)
- THRA (thyroid hormone receptor alpha)
- CISD1 (CDGSH iron sulfur domain 1)
- CTTNBP2 (cortactin binding protein 2)
- AGO2 (argonaute RISC catalytic component 2)
- SYCE1L (synaptonemal complex central element protein 1 like)
- TMPRSS2 (transmembrane serine protease 2)
- BACH1 (BTB domain and CNC homolog 1)
- ZDHHC15 (zDHHC palmitoyltransferase 15)
- NSMF (NMDA receptor synaptonuclear signaling and neuronal migration factor)
- CAGE1 (cancer antigen 1)
- ECEL1 (endothelin converting enzyme like 1)
- LOC122539214 (Zinc finger protein LOC122539214)
- SYNJ2 (synaptojanin 2)
- YPEL1 (yippee like 1)
- GPATCH2 (G-patch domain containing 2)
- HECTD3 (HECT domain E3 ubiquitin protein ligase 3)
- TMCO4 (transmembrane and coiled-coil domains 4)
- BLOC1S3 (biogenesis of lysosomal organelles complex 1 subunit 3)
- ASMTL (acetylserotonin O-methyltransferase like)
- ST7L (suppression of tumorigenicity 7 like)
- STK10 (serine/threonine kinase 10)
- ATP2B1 (ATPase plasma membrane Ca2+ transporting 1)
- ORAI3 (ORAI calcium release-activated calcium modulator 3)
- MACROH2A1 (macroH2A.1 histone)
- ARHGAP17 (Rho GTPase activating protein 17)
- SHCBP1 (SHC binding and spindle associated 1)
- ZNF547 (zinc finger protein 547)
- SELENOP (selenoprotein P)
- YEATS2 (YEATS domain containing 2)
